Organism: Mus musculus
Source: Enrichr library RNAseq Automatic GEO Signatures Mouse
Set type: genes differentially expressed between conditions of a GEO RNA-seq study

Up-regulated or higher (250):
Timp2, Tjap1, Tceal3, Abca8a, Nudt6, Kmt2c, Taok3, Cnpy4, Tnnt2, Nfyc, Zcchc12, Shox2, Cks2, Pcnx4, Zfhx4, Ppl, Tmem86b, Baiap3, Cdc42ep1, Slc5a5, Stat1, Tpx2, Skor1, Otud7b, Galnt6,
Nagk, Mapda, Cep120, Snx12, Greb1, Mgat4c, Pygo1, Cntrl, Nacad, Kif26b, Tra2a, Cbx7, AW551984, Gm42791, Maged1, Mta3, Fkbp14, Pcdh19, Numa1, Zfp367, Ahsa2, Prox1, Ankrd34c, Ahi1, Drc4,
Rlim, Cbx4, Snrnp48, Appbp2, Zfp369, Smoc1, Hap1, Igsf10, Gm7658, Col9a2, Psmd3, Epb41l4b, Plxna3, Stk36, Gdi1, Map3k20, Cds2, Plxnb3, Irx5, Slc35e3, Lrrn3, Cnnm3, Pcdh20, Tex16, Cep192,
Onecut1, Rdx, Sh3bgrl, Anp32a, Marcksl1, Bnip2, 2210408I21Rik, Podxl2, Tcerg1, Cdc25a, Kazald1, Gm12097, Cul7, Pcdhb21, Flii, Fat1, Ankrd45, Zdbf2, Phyh, Atad2b, Vat1, Ccar1, N4bp2, Tsc22d2, Suv39h1,
2610008E11Rik, Zfas1, Zfp692, Ccdc177, Dchs1, Dcdc2a, Mybl1, Trim17, Zc3hav1, Meox2, Bex3, Nudt12, Smim24, Gnai2, Dync2h1, Cwc27, Xrcc2, Tcfl5, Klhl1, Stx12, Cbr1, Gm3383, Cpox, Rpl3, Ndufa12-ps,
Pcdhb3, Ogdhl, Abca7, Gng3, Camk2n2, Pou4f1, Dusp16, Phlpp2, Prps1l3, Gpi1, P4htm, Cep250, Nfatc3, Pcm1, Gpr179, Cep97, Zxda, Nop14, Macrod1, Anp32e, Grb10, Chd3, Cdc45, Csrnp3, Srebf1,
Smim30, Gprasp1, Tmem278, Tcp11l1, Armcx4, Mfn1, Mtrnr2l7, Gsto1, Polr2a, Pabpn1, Myl6b, Smc2, Bag2, Gm5446, Npr2, Tmem130, Gprasp2, Bbx, Barx1, Pcnp, Pcdhb20, Ggact, Sfmbt2, Rufy3, Trmt2b,
Tox3, Parp8, Sema3d, Usp13, Prpsap1, Asl, Cd200, Dgka, Slc39a6, Slitrk6, Rgs19, Rtl8a, Simc1, Gtf2a1, Dpyd, Pcdhb2, Recql4, Pnn, Rps6ka6, Zfp618, Spaca6, Scn9a, Sox10, Nelfb, Slc38a1,
Npat, Selenon, Hepacam, Klhl14, Flnc, Agl, Asb16, Greb1l, Gucy2f, Gm4735, Tdg-ps2, Pcdhb4, Parp12, Faim, Glo1, Tex9, Enah, B630019K06Rik, Hycc1, Gaa, Wdr6, Taf1, Elp4, Rbm27, Cep164,
Lmx1b, Insyn2b, Gab2, Itgav, Gdap1l1, Macroh2a1, Cdk13, Grid2, Rab9b, Tmcc3, Hoxc5, Nfya, Micu3, Rrm2b, Samd14, Trp53, Taf15, Elac1, Prmt1, Pcdhb22, Caprin2, Ece2, Gmds, Ddx21, Gm6645

Down-regulated or lower (250):
Abcc12, Abi3bp, Actn2, Acvr1c, Adamts3, Adcy5, Adora2a, Agfg2, AI593442, Ajap1, Akap5, Akt2, Akt3, Alcam, Amz1, Ankk1, Ankrd33b, Anks1b, Ano2, Ano3, Arhgap10, Arpp19, Arpp21, Atf6, Atp2b1,
Baiap2, Bcl11b, Bnip3, Bsph1, Ca11, Hpca, Cacna1e, Cacna2d3, Cacnb1, Calm1, Caln1, Camk2b, Camk2n1, Camkk1, Camkk2, Camkv, Ccdc187, Ccm2, Cd4, Cdh13, Cdh9, Chn1, Chrm4, Clec12a, Clspn,
Cnksr2, Cnr1, Cntnap3, Coch, Ctxn1, Cyld, D430041D05Rik, Dbp, Ddit4l, Ddn, Dgkb, Dgki, Dio2, Diras2, Dlgap3, Dmkn, Dnajc8, Dnhd1, Drd1, Drd2, Dusp6, Ecel1, Hlf, Epyc, Erc2,
Fibcd1, Fstl4, Gabrd, Galnt18, Gcnt2, Glce, GM10702, Gng7, Gpcpd1, Gpm6b, Gpr158, Gpr26, Gpr6, Gpr88, Gprin3, Gria3, Grik2, Grin2a, Grm1, Grm3, Grm5, Gsg1l, Hbegf, Hipk4, Homer1,
Hras, Hrh3, Hrk, Htr2a, Icam5, Id4, Ier5l, Inf2, Inka2, Insig1, Insyn1, Itpka, Itpr1, Ivns1abp, Kcna4, Kcnab1, Kcnh3, Kcnh4, Kcnip2, Kcnip3, Kcnj4, Kcnk2, Kcnq3, Kitl, Klf13,
Klhl2, Lingo3, Lmo2, Lrp13, Lrrc10b, Lrrc7, Lrrk2, Lynx1, Lzts3, Mcf2l, Mchr1, Myo1b, Myo3b, Myo5b, Myo5c, Myt1l, N4bp3, Necab1, Neto2, Ngef, Nin, Nr1d1, Ntrk3, Oprd1, Oprk1,
Osbp2, Osbpl8, Otof, Pals2, Papln, Pcp4, Pcsk2, Pde10a, Pde1b, Pde7b, Pdp1, Peli2, Penk, Phactr1, Pitpnm2, Plcb1, Plekha5, Plekhg4, Plk2, Pmepa1, Ppp1r16b, Ppp1r1a, Ppp1r1b, Ppp1r9a, Ppp1r9b,
Ppp2r2a, Ppp3ca, Ppp4r4, Prkcb, Prmt8, Cap1, Psd, Ptpn5, Ptpn7, Pxdn, Rab15, Rab40b, Rasd2, Rasgef1a, Rasgrp1, Rasgrp2, Rasl10b, Rbfox1, Rcn1, Rem2, Rgs11, Rgs14, Rgs2, Rgs4, Rgs7bp,
Rgs9, Rhbdl3, Rhobtb2, Rin1, Rnf112, Ror1, Rragd, Ryr1, Scn2b, Scn4b, Sec14l1, Serpina9, Sez6, Sh3bgrl2, Sh3rf2, Sipa1l1, Slc16a6, Slc17a8, Slc24a4, Slc5a7, Slc8a2, Slmap, Smpd3, Sntb2, Sorcs2,
Spock3, Sptbn2, Stk32a, Strn, Syndig1l, Synpr, Syt10, Syt12, Tacc1, Tbc1d4, Tbc1d8, Tcf20, Tmem121b, Tmod1, Tpm1, Tpst1, Trank1, Trpc6, Ttll11, Unc13c, Vipr1, Ypel2, Zbtb18, Zfyve28, Zswim6

Gene list: Displaying Paused Rnapii Down-Regulated GSE59571 1
Study: GSE59571
